Organism: Homo sapiens
Source: CM4AI KOLF21J CRISPRi Gene Perturbation Atlas, Harmonizome

Up-regulated genes (238):
SIRPG, FGL2, GPR149, LPAR5, MAPKAPK3, PTGFR, LPAR1, ABCC12, LYRM9, PCDH19, DDX53, CT55, RIIAD1, PCDHGB1, CD177, CFAP100, TTC9B, PPT2, OTP, ALDH1A2, MOV10L1, ZNF99, TBXT, SLC25A2, RAET1G,
EXTL1, HES7, SLC22A13, TEX48, RFPL2, PHF23, GNG7, CCL27, IMPG2, ZNF454, ZACN, VSTM2B, PDYN, ZNF648, SMIM43, ADIPOR2, AJM1, CATSPERH, EVA1B, LRRC43, AKR1B15, IFT70A, IP6K3, TENT5C, THRAP3,
SCIN, IL21R, GH2, CSAG1, PPP1R3G, TIMP3, MAPRE2, FGF21, SLC2A9, PRTN3, S1PR5, NPC1L1, OR51I2, ZZEF1, PIGZ, MLPH, ERAS, EDC4, FUT9, E2F2, DUSP9, CCDC198, BRINP2, CITED1, CAGE1,
ELF5, TXNDC11, YIPF7, BPTF, LRRC63, GPR150, ABCA10, HTR4, PTPN20, FNBP1, RALGDS, HBA2, DBH, ESPNL, TTBK1, DYNAP, PTPN7, CYP4A22, AGO1, SLC37A4, ZNF567, ODAPH, CD8B, ETNPPL, HHIPL1,
SIM2, ZAR1L, HHATL, KCNC2, RSPO1, AUNIP, ASCL5, CHD8, ACSL5, TAS1R1, CFP, VEGFC, PRM1, DHFR2, PLAAT4, OR4F17, ZNF30, P2RY6, ACTR1A, CDR2L, ANGPTL3, TMEM71, CPA1, TRPV3, PDZD7,
OR6J1, NTMT2, MT1M, PLA2G10, LOC122526780, UBE2L5, ITGAL, MR1, CEP120, UGT1A8, TMEM179, FRG2C, DDIAS, NUDT14, WSCD1, GOLGA6L7, SLC22A15, SIGLEC9, LTK, STARD6, NUTM2B, PCDHGC4, MYH7B, GNA15, DRD3,
LRRC10B, COG2, STARD9, COL15A1, MTX1, DAB2, PLA1A, ALDH8A1, GPR151, NEK6, CCDC170, SLC12A5, GABRA3, LAIR1, MEIS1, SPACA7, DIABLO, CCDC87, F2RL3, SUPT6H, OVOL1, KRTAP2-3, TUBB1, TACR2, TNFRSF10B,
VPS54, CD48, MVD, OXER1, JADE3, HAL, NR5A1, USP10, MS4A6E, OAS3, C5AR2, LGALS9, NPM2, PABPC1L2B, PRB2, SLC51B, JAK2, CHSY1, CFAP65, TBX22, SOWAHA, APOBEC3H, SNX29, PBOV1, ZNF335,
FAS, FOXN4, ADRA1A, CPLX1, ZNF341, PRR35, SIGLEC15, MICAL3, EDAR, SPATS2, CFHR4, LDHC, OAS2, TEX11, DUXB, ZDHHC5, TGM6, CIMIP5, MESP2, ATP13A4, CDCP2, CDH26, SBNO1, SIDT1, DAOA,
NPPC, CAPN8, LY6S, GLYATL3, KCNJ11, GOLGA6L4, POPDC2, CSAG3, ZNF880, CEBPE, CLDN23, ACOT11, CLNS1A

Silenced gene: ATG16L2
